Ifosfamide-11000 uM in DMSO-Rat-Primary rat hepatocytes-0.67d
Rattus norvegicus, Enrichr library DrugMatrix

Set type: genes differentially expressed in rat or human cells and tissues after a compound
Resource: https://ntp.niehs.nih.gov/drugmatrix/

Up-regulated or higher (316):
Acads, Dusp22, Prkci, Gars1, Akr1a1, Arf4, Stx4, Acot9, Ephx1, Pccb, Skap2, Hspa8, Proc, Slc2a2, Ddx1, Dusp2, Copb2, Secisbp2l, Ppm1b, Gclc, Hp, Gpat4, Cdkn1a, Manba, Ppp1cb,
Mgat3, Chst10, Ninj1, Cd2ap, Sertad1, Atad1, Sf3b2, Cacybp, Rpl10, Fahd2a, Cfi, Inhbe, Plg, Cdk11bl1, Tars1, Slc35f5, Atosb, Iars1, Cyp2c22, Rbbp7, Kdelr1, Ywhah, Psme4, Eif4e2, Tmem128,
Pkp2, Fam107b, Armc10, Tpm4, Psmb10, Psme3, Etf1, Abcf2, Bud31, Klf4, Banf1, Smim14, Ccdc51, Myadm, Apoc1, Ubl3, Eef1b2, Vegfa, Mal2, Ugdh, Slc38a3, Selenop, Ctsf, UGT1A6, Cth,
Mkln1, Erlin1, Sdhb, Vkorc1, Pelo, Npm1, Prdx1, Pi4ka, HIAT1, Rfwd3, Rrp7a, Psma4, Coq4, Ptprj, Bin1, Dnajb9, Taldo1, Rexo2, Hcfc1r1, Hsd3b7, Glod5, Slc3a2, Ngdn, Mrpl41, Nipsnap3a,
Oser1, Dnpep, Vps51, Sars1, Mterf4, Cul3, Ifrd1, Minpp1, Nr1h3, Cstb, Arl6ip5, C3, Akr1c14, Popdc2, Tfrc, Ahcy, Sypl1, Gstp1, Slc48a1, Nek9, Ccdc47, Srsf11, RGD1563521, Mrps23, Gypc,
Hao2, Psmd13, Apoa2, Tm4sf4, Rbm10, Kcna2, Dctn5, Hnrnpa1, Akr7a3, Vdac3, Pigr, Rpl6, Psmd5, Atp5mc3, Acy1, Tpp1, Fth1, Brd2, Aldh16a1, Vps36, Hadh, Dohh, Rnh1, Wdr83os, Copg1,
Tacr1, Hadhb, Eif4a1, Timm13, Ube2j1, Usp5, Cyp2a2, Ppp1r15a, Rps15, Hmgn1, Tsen34, Echs1, C9, Ptgr1, Nptxr, Abhd2, Golga7, Baz1b, Tsku, Adtrp, Adora3, Hprt1, Mrps5, Rpl23, Dstn,
Scamp2, Cops4, Cnppd1, Slc4a4, Canx, Lsr, Cnot7, Ddi2, Rarres2, Pgk1, Sorbs2, Tmed2, Acaa2, Bzw1, Vmp1, Dnajc3, Tcp1, Mpp1, Ibsp, Perp, Pacc1, Serpina3c, Psma1, Adam15, Dnase2b,
Tmem205, Fetub, Ak3, Slc2a9, Mrpl9, Aldh3a2, Apcs, Pecr, C13h1orf115, Ctsl, Serpina3n, Lcn2, Cyp3a23-3a1, Pnpla2, Selenof, Emc10, U2surp-ps1, Pon1, Nupr1, Cks2, Gnai3, Sms, Sec22b, Cox18, Uso1,
Rhoa, Slc40a1, C17h6orf62-ps1, Pmvk, Lypla2, Sft2d2, Hspb8, Apoa1, Stap2, Selenbp1, Plpp5, Nlgn2, Gfer, Bsg, Tubb5, Plbd2, Psmb7, Ube2j2, Pabir1, Lamp2, Itgb1, Smad5, Copa, Bag3, Clcc1,
Plk2, Gspt1, Cxcl16, Cpq, Skic8, Ldhal1, Rnf10, Mapk6, Stat3, Clta, P4hb, Ppp2ca, Vdac2, Ubqln1, Ran, Serp1, Anp32a, Cept1, Pgap6, Ugp2, Gdi2, Psmd4, Snw1, Hnrnpf, Osgin1,
Serpina3m, Prph, Zfp688, Ube2g2, Msmo1, Cdh1, Hmox1, Hmga2, Pten, Dram2, Pcbp1, Tmem222, Sc5d, Tbca, Chmp5, Myh9, Pgrmc1, Txn1, Msrb1, Srsf5, Tagln2, Cyp1a2, Ing4, Abcb11, Rsad2,
Anxa5, Tubb4b, Bysl, Ccng1, Srxn1, Lurap1l, Asns, Itih4, Fat1, Trim28, Cog3, Alg5, Sdcbp, Slc38a2, Dcakd, Ldha

Down-regulated or lower (284):
Ypel3, Rraga, Mrpl28, Tmem43, Ndufa5, Shmt2, RGD1561181, Sod2, Prelid1, Selenoh, Gadd45gip1, Esam, Ap2m1, Alb, Fez2, Sh3bgr, Mrps30, Enpp3, Bri3, Psmc1, Cdc42, Smim26, Cyp1a1, Stk10, Ppp3ca,
Dync1i2, Mdh2, Npc2, Tpt1, Elovl1, Acadl, Appbp2, Mrps28, Rpl21, Rras, Polr2g, Cr1l, Xpo1, Sdf2l1, Dennd6a, Pdlim1, Fam98a, Urod, Calm2, C1h11orf98, Pdcd6ip, Bckdhb, Psmd2, C1s, Fkbp11,
Snrnp27, Pgap2, Lrp2, Rps5, Bex3, Sec11a, Rbm8a, Manf, Cdh17, Nubp1, Gstm1, Rps3a, Snrpel1, Eif3h, Nme3, Mtmr11, LOC494529, Pgam1, Purb, Fcgrt, Pdrg1, Tmed9, Ephx2, Polr1h, Ostf1,
Psmg1, LOC685548, Cd302, Fam216a, Dsp, Cd14, Grpel1, Acta2, Rnaset2, Bax, C1qbp, Psmd6, Flna, Hspe1, Utp3, Lsm5, Rnf128, Timcc, Prkd2, Pole4, Mrps35, Gtf2b, Gnb1, Unc50, Ube2r2,
Psme1, Uqcrh, Atp5f1c, Fam162a, RGD1565157, Cyp2c6, Ndufb8, Mfn2, Sumo3, Cyp2c11, Guk1, Mrpl27, Rack1, Dnajc15, Cisd1, Pts, Nr0b2, Churc1, Pnp, Tagln, Sub1, Plaat3, Nsa2, Ufsp2, Ddx42,
Calm3, Ebpl, Bola1, Rps6, Dynll1, Cxcl9, Atp6ap2, Clu, Tgm2, Clk2, Urah, Eif5, Stt3b, Mmp14, Serping1, Hspbp1, Rpl29, Fkbp1a, Csgalnact2, Azgp1, Zfp36l1, Tmem50a, Cdc50a, Tmod3, Grhpr,
Cdv3l1, Vps29, Sar1b, Raly, Trak2, Cyp2e1, Fam120a, Rbis, Pfdn2, Lamtor1, Gnpnat1, Timm8a1, Cyp51, Gc, Trpm7, Comtd1, Ccdc43, Sptbn1, Carhsp1, Ndufb11, Bms1, Serpina10, Itm2c, Dpm2, Sult1a1,
Erp29, Creld2, Fabp1, Atp5pb, Cisd3, Slc31a2, Itpa, Trappc6a, Acad8, Macroh2a1, Rps11, Xpo7, Atp5mc2, Cops9, Atp6v1f, Osbpl9, Nedd8, Man2c1, Ilk, Egln1, Atp5po, Sod1, Renbp, Rbp1, Xylb,
Cavin3, Ca3, Ddx50, Clns1a, Exosc4, Galnt2, Mast4, Mtarc2, Esd, Acta1, Itih3, Lrrfip2, Comt, Rps17, Ajuba, Slc22a18, S100a16, Fam111a, Maml3, Eif4ebp1, Hspa5, Irak1, Rpl35a, Ang, Dmac1,
Hdhd5, Rpl32, Uqcrc2, Cuta, Rps8, Gbe1, Yrdc, Atp5mf, Ftcd, Tmed10, Ndufa3, Pnrc1, Adora1, Gsta2, Rasa1, Asgr1, Rps10, Rab11a, Wfdc2, Pfdn5, Psma6, Tceal9, Cd276, Ndufaf8, Scp2,
Mrpl17, Cox5a, Pqbp1, Timm23, Agrn, Jagn1, Orm1, Palm2akap2, Mgmt, Kdelr2, Apoe, Ppa1, Cfl1, Rnls, Slc25a3, Nme2, Enpep, Odf2, Naxe, Cebpd, Ndufb7, Dot1l, Eef1g, RGD1564906, Grk2,
Psmb3, Rheb, LOC120101643, Rnase4, Tmbim6, Jtb, Pdia3, Nptn, Stmp1
